# Neratinib (maleate)_SNU-423

Organism: Homo sapiens
Source: Harmonizome dataset Tahoe Therapeutics Tahoe 100M Perturbation Atlas
Set type: drug perturbation
Association: gene-drug perturbation associations by differential expression of gene following drug perturbation
Measurement: gene expression by RNA-seq

Neratinib (maleate) perturbation in SNU-423 cell line (Tahoe Therapeutics)

Increased expression (100):
MYH9, AKAP12, SCD, COL6A3, KCNMA1, VEGFA, AGAP1, CD44, IGFN1, IMMP2L, EEF2, MSN, ABCA1, LDHA, SEPTIN9, AHNAK, DST, PDE10A, PLIN2, ITGA3, TRIO, ENO1, LOXL2, MACF1, SERPINE1,
ITGA2, MAGI2, MLPH, COL5A1, PCBP2, IGFBP3, BNIP3, RAD51B, FTH1, ASPH, ZMIZ1, APP, HSP90AB1, VCAN, NAV2, EEF1A1, NDRG1, PRELID2, STC2, FMNL2, MYOF, OPTN, C3, TMEM132D, SQSTM1,
TANC2, CANX, SFTPA2, TIMP2, ADM, AKT3, PFKP, CEP250, TNS3, SMAD3, RAI14, LRRFIP1, FNDC3B, SPTBN1, GBE1, BACE2, TRAM2, APLP2, PPARD, PKM, EGFR, PHF21A, RPS18, PGK1, HDAC9,
RNF213, EDIL3, MCL1, NAV1, GRIN2A, WWOX, CALR, SDK1, SOD2, MMP12, AHNAK2, NFE2L1, PFKFB3, CDH13, SYNJ2, PHF3, SIPA1L1, ARFGEF3, YWHAZ, ITPR3, ATXN1, IGF1R, PPP1R18, UTRN, CTNNA1

Decreased expression (100):
- GAPDH (glyceraldehyde-3-phosphate dehydrogenase)
- TPT1 (tumor protein, translationally-controlled 1)
- HLA-B (major histocompatibility complex, class I, B)
- FRMD4A (FERM domain containing 4A)
- TMSB10 (thymosin beta 10)
- EXT1 (exostosin glycosyltransferase 1)
- IER3 (immediate early response 3)
- TOP2A (DNA topoisomerase II alpha)
- RPL23 (ribosomal protein L23)
- MKI67 (marker of proliferation Ki-67)
- BICC1 (BicC family RNA binding protein 1)
- DCBLD2 (discoidin, CUB and LCCL domain containing 2)
- VCL (vinculin)
- ARL6IP1 (ARL6 interacting reticulophagy regulator 1)
- CENPF (centromere protein F)
- PHLDB2 (pleckstrin homology like domain family B member 2)
- THBS1 (thrombospondin 1)
- RPS24 (ribosomal protein S24)
- ANLN (anillin, actin binding protein)
- KYNU (kynureninase)
- WSB1 (WD repeat and SOCS box containing 1)
- PTMA (prothymosin alpha)
- NABP1 (nucleic acid binding protein 1)
- RPS3 (ribosomal protein S3)
- MT2A (metallothionein 2A)
- RPL35A (ribosomal protein L35a)
- SLC38A2 (solute carrier family 38 member 2)
- ACTG1 (actin gamma 1)
- RPL37A (ribosomal protein L37a)
- SMC4 (structural maintenance of chromosomes 4)
- MORF4L2 (mortality factor 4 like 2)
- DIAPH3 (diaphanous related formin 3)
- FN1 (fibronectin 1)
- RPL9 (ribosomal protein L9)
- PALLD (palladin, cytoskeletal associated protein)
- FTL (ferritin light chain)
- HNRNPH1 (heterogeneous nuclear ribonucleoprotein H1)
- RPS6 (ribosomal protein S6)
- ASPM (assembly factor for spindle microtubules)
- KIF4A (kinesin family member 4A)
- MARCKS (myristoylated alanine rich protein kinase C substrate)
- NUCKS1 (nuclear casein kinase and cyclin dependent kinase substrate 1)
- RPS8 (ribosomal protein S8)
- RPLP2 (ribosomal protein lateral stalk subunit P2)
- RPL32 (ribosomal protein L32)
- RPLP1 (ribosomal protein lateral stalk subunit P1)
- RBMS3 (RNA binding motif single stranded interacting protein 3)
- NCOA7 (nuclear receptor coactivator 7)
- HSPA5 (heat shock protein family A (Hsp70) member 5)
- RPS19 (ribosomal protein S19)
- RPL12 (ribosomal protein L12)
- TNNC1 (troponin C1, slow skeletal and cardiac type)
- CADM1 (cell adhesion molecule 1)
- RPL36 (ribosomal protein L36)
- HNRNPA2B1 (heterogeneous nuclear ribonucleoprotein A2/B1)
- RPS4X (ribosomal protein S4 X-linked)
- TPX2 (TPX2 microtubule nucleation factor)
- RPL26 (ribosomal protein L26)
- RPLP0 (ribosomal protein lateral stalk subunit P0)
- RBM39 (RNA binding motif protein 39)
- CXCL8 (C-X-C motif chemokine ligand 8)
- RPL11 (ribosomal protein L11)
- RPS21 (ribosomal protein S21)
- SRGN (serglycin)
- OSMR (oncostatin M receptor)
- EIF1 (eukaryotic translation initiation factor 1)
- DEK (DEK proto-oncogene)
- ZSWIM6 (zinc finger SWIM-type containing 6)
- PRR11 (proline rich 11)
- DCBLD1 (discoidin, CUB and LCCL domain containing 1)
- RPS27A (ribosomal protein S27a)
- ZFAND3 (zinc finger AN1-type containing 3)
- NIPBL (NIPBL cohesin loading factor)
- CENPE (centromere protein E)
- SLC25A5 (solute carrier family 25 member 5)
- KPNB1 (karyopherin subunit beta 1)
- SMURF2 (SMAD specific E3 ubiquitin protein ligase 2)
- GLIPR1 (GLI pathogenesis related 1)
- CELF1 (CUGBP Elav-like family member 1)
- RBMX (RNA binding motif protein X-linked)
- TRA2A (transformer 2 alpha homolog)
- KIF18A (kinesin family member 18A)
- WDR45B (WD repeat domain 45B)
- RACK1 (receptor for activated C kinase 1)
- NT5C2 (5'-nucleotidase, cytosolic II)
- COL1A1 (collagen type I alpha 1 chain)
- CREB5 (cAMP responsive element binding protein 5)
- KDM3A (lysine demethylase 3A)
- GOPC (golgi associated PDZ and coiled-coil motif containing)
- WTAP (WT1 associated protein)
- TMEM263 (transmembrane protein 263)
- EIF2S3 (eukaryotic translation initiation factor 2 subunit gamma)
- BRWD3 (bromodomain and WD repeat domain containing 3)
- SEMA3A (semaphorin 3A)
- EGR1 (early growth response 1)
- RIGI (RNA sensor RIG-I)
- THOC2 (THO complex subunit 2)
- PNRC1 (proline rich nuclear receptor coactivator 1)
- RPL30 (ribosomal protein L30)
- CALM2 (calmodulin 2)
